Gene set: BE-48-TM93_0.1uM
Species: Homo sapiens
Database: Harmonizome dataset NIBR DRUG-seq U2OS MoA Box Gene Expression Profiles
Description: Dose=0.1uM, Seratrodast, Prostanoid TP Antagonists targeting TBXA2R (Novartis, 2449)
Link: https://pubchem.ncbi.nlm.nih.gov/compound/2449
Set type: drug perturbation
Association: gene-drug perturbation associations by differential expression of gene following drug perturbation
Measurement: gene expression by RNA-seq

Increased expression (33):
ATOX1, RPS14, RPS27, COX8A, S100A2, NDUFA9, MYL6, RPL37A, RPS29, RPL18A, DDTL, ATP5F1E, FAU, C19orf33, NDUFA11, RPLP2, RPL35A, ROMO1, RPL18, GSTP1, VAPA, MLF2, CD59, POLR2L, MT1E,
RPL38, EIF5AL1, PHPT1, COX6B1, RPS11, NDUFB10, TBC1D32, RPS5

Decreased expression (14):
DHRS2, PRPF19, DNAJC5, ZC3H7B, NFKBIA, NME1-NME2, NCK2, STARD10, JTB, GNS, AACS, TLNRD1, SHKBP1, ATP6V0C
